Organism: Homo sapiens
Source: Harmonizome dataset CMAP Signatures of Differentially Expressed Genes for Small Molecules
Set type: small molecule perturbation
Association: gene-small molecule associations by differential expression of gene following small molecule perturbation
Measurement: gene expression by microarray

Increased expression (100):
NDE1, ARHGEF11, ZNF324, KRAS, SPSB3, PLEKHM1, CEACAM5, MYF5, EIF4G2, RUSF1, INPP5J, ATP10A, PIN1, AMT, STAB2, ELK4, RABEP1, DDX17, ARL4D, HNRNPA3P1, PTPN21, DIO2, SH2B3, PEX5, HLA-J,
FZD7, ZNF573, PHF20, SLC17A2, KRTAP9-9, LONRF3, KLHL28, NUDCD3, EMID1, GGA1, TLE2, FGFR1, AHCYL2, ZNF446, CHST5, PAX5, CNTN5, LZTR1, ELOVL5, PHC1, PIDD1, MEGF9, ZNF45, NDST2, GUCY1B2,
SNAPC3, CCPG1, ADRA1D, SCAPER, CADPS2, PRAMEF12, SLC38A7, TLE4, PDGFB, ARHGAP35, PCDHA5, JMJD4, PLEKHO2, MTAP, TCF3, MAP2K5, NF1, TEF, DGAT1, ING1, FBXO11, ITGB3, VPS37A, LOC730101, NR2E3,
PLEKHF1, MTMR3, NF2, DPYSL4, GHRHR, ZNF141, RNF126P1, COL5A2, ZNF134, ING4, ADAM18, PDE3B, MRTFA, CD6, YIPF4, ENTPD4, ESR1, DOK2, SIM2, TFPI2, C1QTNF1, RRN3P1, MMP19, NDUFB8, CBL

Decreased expression (98):
- NMU (neuromedin U)
- IPPK (inositol-pentakisphosphate 2-kinase)
- ITGA2 (integrin subunit alpha 2)
- TRAPPC13 (trafficking protein particle complex subunit 13)
- CEP85 (centrosomal protein 85)
- MEX3C (mex-3 RNA binding family member C)
- CERK (ceramide kinase)
- RASSF1 (Ras association domain family member 1)
- H2AC8 (H2A clustered histone 8)
- CDR2L (cerebellar degeneration related protein 2 like)
- ATAD5 (ATPase family AAA domain containing 5)
- TRAF4 (TNF receptor associated factor 4)
- KRT8P12 (keratin 8 pseudogene 12)
- TBL1XR1 (TBL1X/Y related 1)
- DRC8 (dynein regulatory complex subunit 8)
- SHARPIN (SHANK associated RH domain interactor)
- ZNF692 (zinc finger protein 692)
- OPA3 (outer mitochondrial membrane lipid metabolism regulator OPA3)
- FOSL1 (FOS like 1, AP-1 transcription factor subunit)
- SOX3 (SRY-box transcription factor 3)
- KRT13 (keratin 13)
- WDR13 (WD repeat domain 13)
- TNRC6B (trinucleotide repeat containing adaptor 6B)
- TAF13 (TATA-box binding protein associated factor 13)
- TTLL1 (TTL family tubulin polyglutamylase complex subunit L1)
- CLN6 (CLN6 transmembrane ER protein)
- SLC22A5 (solute carrier family 22 member 5)
- ARRB2 (arrestin beta 2)
- PC (pyruvate carboxylase)
- RNF123 (ring finger protein 123)
- GIT2 (GIT ArfGAP 2)
- RHBDF2 (rhomboid 5 homolog 2)
- ZNF675 (zinc finger protein 675)
- LIN37 (lin-37 DREAM MuvB core complex component)
- CARD8 (caspase recruitment domain family member 8)
- ATAD2B (ATPase family AAA domain containing 2B)
- TIMM10B (translocase of inner mitochondrial membrane 10B)
- LINS1 (lines homolog 1)
- RPL13P5 (ribosomal protein L13 pseudogene 5)
- ZNF14 (zinc finger protein 14)
- ARHGEF16 (Rho guanine nucleotide exchange factor 16)
- NCAM2 (neural cell adhesion molecule 2)
- ABHD4 (abhydrolase domain containing 4, N-acyl phospholipase B)
- DVL1 (dishevelled segment polarity protein 1)
- CASZ1 (castor zinc finger 1)
- MAP7D1 (MAP7 domain containing 1)
- ACVR2A (activin A receptor type 2A)
- ATP11B (ATPase phospholipid transporting 11B (putative))
- PIP5K1C (phosphatidylinositol-4-phosphate 5-kinase type 1 gamma)
- PRRG1 (proline rich and Gla domain 1)
- TEAD1 (TEA domain transcription factor 1)
- H2AC14 (H2A clustered histone 14)
- VWA1 (von Willebrand factor A domain containing 1)
- POLE (DNA polymerase epsilon, catalytic subunit)
- ARHGEF10L (Rho guanine nucleotide exchange factor 10 like)
- ZSCAN9 (zinc finger and SCAN domain containing 9)
- CALCOCO1 (calcium binding and coiled-coil domain 1)
- TMEM184C (transmembrane protein 184C)
- DDX43 (DEAD-box helicase 43)
- FBXO22 (F-box protein 22)
- DYNC2H1 (dynein cytoplasmic 2 heavy chain 1)
- CLSPN (claspin)
- LAMA3 (laminin subunit alpha 3)
- PARD6A (par-6 family cell polarity regulator alpha)
- WDCP (WD repeat and coiled coil containing)
- SCAP (SREBF chaperone)
- CCNL2 (cyclin L2)
- MGAT1 (alpha-1,3-mannosyl-glycoprotein 2-beta-N-acetylglucosaminyltransferase)
- GPRASP3 (G protein-coupled receptor associated sorting protein family member 3)
- TPST2 (tyrosylprotein sulfotransferase 2)
- STEEP1 (STING1 ER exit protein 1)
- MED24 (mediator complex subunit 24)
- TPST1 (tyrosylprotein sulfotransferase 1)
- FANCE (FA complementation group E)
- MAFB (MAF bZIP transcription factor B)
- STARD13 (StAR related lipid transfer domain containing 13)
- C21orf91 (chromosome 21 open reading frame 91)
- XPNPEP3 (X-prolyl aminopeptidase 3)
- TGFB3 (transforming growth factor beta 3)
- ZNF35 (zinc finger protein 35)
- CDKN2AIP (CDKN2A interacting protein)
- TESK1 (testis associated actin remodelling kinase 1)
- KIZ (kizuna centrosomal protein)
- SLC25A23 (solute carrier family 25 member 23)
- CYP2J2 (cytochrome P450 family 2 subfamily J member 2)
- GAN (gigaxonin)
- SNHG20 (small nucleolar RNA host gene 20)
- CDC42BPB (CDC42 binding protein kinase beta)
- TBC1D12 (TBC1 domain family member 12)
- CCS (copper chaperone for superoxide dismutase)
- POP1 (POP1 ribonuclease P/MRP subunit)
- SPSB1 (splA/ryanodine receptor domain and SOCS box containing 1)
- KLF3 (KLF transcription factor 3)
- CISH (cytokine inducible SH2 containing protein)
- TTC4 (tetratricopeptide repeat domain 4)
- ZNF586 (zinc finger protein 586)
- DAPP1 (dual adaptor of phosphotyrosine and 3-phosphoinositides 1)
- PELI1 (pellino E3 ubiquitin protein ligase 1)

Gene set: hydroflumethiazide-7019
